Overgrown Interscapular Biallelic Mfn2 GSE97156 1
Homo sapiens, Enrichr library RNAseq Automatic GEO Signatures Human

Study: GSE97156
Set type: genes differentially expressed between conditions of a GEO RNA-seq study

Up-regulated or higher (250):
SH3RF3 RNF185 ALDH4A1 SCRN1 FTL STARD7 KIAA0930 TUB ODC1 VAPA DLGAP4 STK39 UNC5B TRPA1 SPP1 IP6K3 RAB32 SESN2 TUBB2A TRIB3 EPHX1 TYROBP GARS1 BCAP29 STK40
IL10RA HSPA8 CD14 RAP1GDS1 EIF2S2 RNASE1 GNL3 NDUFAF3 ABCC1 SRM UCHL1 FLNC GAPDH BMPER LONP1 FADS3 SQSTM1 SDC3 TRAF3 CCPG1 MVD MSR1 MTCO1P12 PEG10 CHLSN
ADAM12 PHPT1 PLXNA1 ATOX1 ERAP2 NME1 DOK5 NIBAN1 IL20RB HSPA5 NSMAF OSGIN1 EDEM1 TCEA1 KIF5B CES1 SEPHS2 MXRA7 ARHGEF2 XYLT1 PLEKHO2 EPRS1 ADAMTS15 FGF1 CALM2
STIP1 GBE1 NME2 MAP1B PRNP ANGPTL8 SLC16A1 AKR1C3 SLC7A1 PSAP GAB2 F13A1 OSBPL11 SLC24A2 MEGF9 MECR DCLK2 ALAS1 XPOT ALDH1L2 GOT1 NAP1L4 SARS1 TXN SLC38A1
PSMB6 TMEM9B GM2A LCP1 NXPH4 KIF7 SHMT2 WSB2 FCER1G GPC1 ERV3-1 PPP1R11 MRPS34 CLCN3 HSPA9 ADCY1 CADM3 MYO5A TUBA1C AURKAIP1 PLTP ATP10A CSTA ENO1 CD68
SYNM DDIT3 NAA10 BHLHE41 ABHD4 PEA15 ASNS PSMB10 CHCHD10 PCDHAC1 ITGB2 GPC4 HINT1 CBX4 AFF3 MAPK8IP2 NQO1 RHBDD2 RBCK1 SEL1L ATF5 IRAK1 CYSTM1 SLFN5 CPA3
TPSAB1 SLC35F6 PSAT1 HS2ST1 APOE H2AZ1 LITAF ZFAND3 GLIS2 TXNRD1 STAM NINJ1 CHST2 CNOT10 TTYH3 RNF187 TSR3 SIAH2 ALPL ANXA5 DENND10 KCND3 ABCC3 NOAZFP ZNF117
C5orf63 TMEM250 ITGAV CLGN RET EPB41L3 GDE1 NR1D1 MRNIP MRAP ANXA1 SLC25A39 MSC PKM ETV5 LARP6 COMT SLC48A1 TXNDC12 TENM4 GPAA1 WARS1 CYRIA SERINC2 PPDPF
ADGRB2 COL16A1 CTSB LHFPL2 PGD BUB3 RRAGC LGMN CES2 ATP6V1E1 GDF15 PKN1 NHLH1 SNHG32 MRPS15 VAT1 SRXN1 NPAS2 IARS1 HLCS CYGB AFAP1 PAG1 NUPR1 HMGA1
AKR1C2 SLC2A5 NGRN HAX1 KLHDC7B NANOS1 APOC1 SERPINH1 SLC9A1 PLIN2 SH2B3 RP11-309L24.6 FTH1 PCDHAC2 C1QC AARS1 COX17 CARS1 PNMA1 CSTB OAF CTSD TGFB2 MPC1 DEGS1

Down-regulated or lower (250):
AMOT, DAPK2, ACVR1C, PTGIS, GADD45B, RNF125, FOS, RP11-574E24.3, AGO3, C6, RP11-15J10.8, MT-ND4L, EPB41L4A, ARHGEF39, CNTNAP3B, PPP1R1B, PDE8B, CEP112, NFKBIZ, CEMIP2, SNTG2, CH17-472G23.4, MFAP5, EMP1, CIDEA,
BNC2, MT-ND6, PRELP, APOB, ADGRG2, MAOA, GPSM2, NTRK3, CTB-50L17.14, SCN7A, NRIP1, POLN, CYP3A5, MET, MT-ND2, ALDH2, APOL4, PPFIBP1, ALPK3, TFDP2, SFRP1, ACSM5, SCARA5, ARHGEF26, SYNPO2,
KLF4, HYCC2, RP11-381O7.3, DENND3, TRDC, DENND2A, PLEKHA1, SYN2, HCAR2, HERC2P9, PFKFB3, CALCRL, AASS, MT-CO1, MTATP6P1, CRISPLD2, EGR1, CPAMD8, THBS1, SORBS1, RNF144A, IGFBP6, IRAG1, GREB1L, BP-2189O9.2,
TRAF3IP2, VSTM4, CDH18, MYOM1, MCOLN3, GABRE, MT-ATP8, KREMEN1, MECOM, ZBTB7C, F8, ANKRD20A5P, ALDH7A1, MYEOV, FOSB, MMRN1, EPB41L4B, MT-ND5, CADM2, DUSP1, MDM2, LMCD1, PCLO, PLCE1, RCL1,
TMEM132C, PCCA, CNN2, TNXB, ADGRD1, PLAT, ADIPOQ, ESR2, AACS, TACC2, BTNL9, SEMA4B, IQCN, YPEL1, SCAI, PHYHD1, LVRN, METTL15, IL17RA, TMC2, MT-ND4, JUN, ITSN1, NEDD9, GSDMB,
PIK3R1, NEXN, FAM228B, SACK1F, SOCS3, NPY1R, RP11-755J8.1, KLF8, ZNF608, DMD, CAPS2, AOX1, STXBP6, KCNC4, SAA1, APOLD1, HOXA10, HEPACAM, S100A1, CPM, GLYAT, MT-ATP6, SOX6, NEK5, CYP4B1,
ST3GAL6, TSPYL2, RIPOR2, TPO, TIE1, PHLPP1, TRABD2A, SSTR2, NUAK1, CYP21A2, TNS1, F2RL3, MT-CO3, ADRA2A, PTPRQ, SPON1, CLSTN2, MT-ND3, MYO5C, HOXA7, TFPI, RASD1, TPPP3, ZBTB16, ALPK2,
ANGPTL1, GLUL, BTG2, FILIP1, GPIHBP1, MTND1P23, NR5A2, BX004987.1, RGMA, FAT3, IRX6, MAP1LC3C, PPP5D1P, SDK1, CSAD, NFASC, ANOS1, VIT, ANO2, PLIN5, CLIC6, GFOD2, CSRNP1, MT-CYB, RP11-693N9.2,
CCN1, FKBP5, NR4A1, PCOLCE2, MYOC, TPRG1, STON1, PLIN1, NBPF9, OTUD7B, ACSS3, GALNT15, C1orf115, KIAA0040, COQ8A, ADCY2, SLC7A6, RNF115, RP11-77H9.1, PCDH19, KLF2, FHL1, PLEKHH2, LIMCH1, SPTB,
SYT2, CNNM2, SLC7A10, PHLDB2, ECHDC2, SORL1, SLC19A3, PDZRN3, LEP, CFLAR, NCAM1, CSRP2, ABCA9, TAL1, PFKFB1, DNAJC18, SYT11, GNAL, COL8A1, GABBR1, MT-ND1, NNMT, SYT17, DNASE1, C12orf43
